Organism: Homo sapiens
Source: Enrichr library Drug Perturbations from GEO
Set type: genes differentially expressed after treatment with a drug or compound
Resource: http://www.ncbi.nlm.nih.gov/geo/

Up-regulated or higher (142):
- S100A9 (S100 calcium binding protein A9)
- CCL20 (C-C motif chemokine ligand 20)
- PILRA (paired immunoglobin like type 2 receptor alpha)
- TMBIM4 (transmembrane BAX inhibitor motif containing 4)
- SOD1 (superoxide dismutase 1)
- EEF1A1P9 (eukaryotic translation elongation factor 1 alpha 1 pseudogene 9)
- C3AR1 (complement C3a receptor 1)
- FTH1P5 (ferritin heavy chain 1 pseudogene 5)
- CALM2 (calmodulin 2)
- APBB1IP (amyloid beta precursor protein binding family B member 1 interacting protein)
- CCL7 (C-C motif chemokine ligand 7)
- SELENOW (selenoprotein W)
- MMP10 (matrix metallopeptidase 10)
- AQP9 (aquaporin 9)
- NDUFS5 (NADH:ubiquinone oxidoreductase subunit S5)
- SLA (Src like adaptor)
- COA6 (cytochrome c oxidase assembly factor 6)
- MMP1 (matrix metallopeptidase 1)
- MMP9 (matrix metallopeptidase 9)
- VAMP8 (vesicle associated membrane protein 8)
- RPL23 (ribosomal protein L23)
- RAB5IF (RAB5 interacting factor)
- VIM (vimentin)
- BCL2A1 (BCL2 related protein A1)
- ATP6V1F (ATPase H+ transporting V1 subunit F)
- MRPL33 (mitochondrial ribosomal protein L33)
- CD14 (CD14 molecule)
- MEA1 (male-enhanced antigen 1)
- RPS17 (ribosomal protein S17)
- CCL3 (C-C motif chemokine ligand 3)
- RAB13 (RAB13, member RAS oncogene family)
- SRGN (serglycin)
- LAPTM5 (lysosomal protein transmembrane 5)
- TIMP1 (TIMP metallopeptidase inhibitor 1)
- AP2S1 (adaptor related protein complex 2 subunit sigma 1)
- MT-CO2 (mitochondrially encoded cytochrome c oxidase II)
- MRPS24 (mitochondrial ribosomal protein S24)
- PSMB5 (proteasome 20S subunit beta 5)
- SELENOH (selenoprotein H)
- HUWE1 (HECT, UBA and WWE domain containing E3 ubiquitin protein ligase 1)
- NPC2 (NPC intracellular cholesterol transporter 2)
- RPS18 (ribosomal protein S18)
- UBC (ubiquitin C)
- SGK3 (serum/glucocorticoid regulated kinase family member 3)
- UFC1 (ubiquitin-fold modifier conjugating enzyme 1)
- CXCL8 (C-X-C motif chemokine ligand 8)
- TMEM230 (transmembrane protein 230)
- MRPL14 (mitochondrial ribosomal protein L14)
- NEDD8 (NEDD8 ubiquitin like modifier)
- LCP1 (lymphocyte cytosolic protein 1)
- PSMA7 (proteasome 20S subunit alpha 7)
- BOLA2 (bolA family member 2)
- SPP1 (secreted phosphoprotein 1)
- SLAMF8 (SLAM family member 8)
- PPBP (pro-platelet basic protein)
- LGALS1 (galectin 1)
- CCL2 (C-C motif chemokine ligand 2)
- MRFAP1 (Morf4 family associated protein 1)
- SQOR (sulfide quinone oxidoreductase)
- RGS16 (regulator of G protein signaling 16)
- RNASE6 (ribonuclease A family member 6)
- RPLP0 (ribosomal protein lateral stalk subunit P0)
- MT-ND3 (mitochondrially encoded NADH dehydrogenase 3)
- EIF3G (eukaryotic translation initiation factor 3 subunit G)
- TUBA1C (tubulin alpha 1c)
- IRF2BPL (interferon regulatory factor 2 binding protein like)
- RPL13AP6 (ribosomal protein L13a pseudogene 6)
- PPIA (peptidylprolyl isomerase A)
- DCSTAMP (dendrocyte expressed seven transmembrane protein)
- RPS20 (ribosomal protein S20)
- CTSB (cathepsin B)
- SERPINB2 (serpin family B member 2)
- JTB (jumping translocation breakpoint)
- GLO1 (glyoxalase I)
- TNFSF15 (TNF superfamily member 15)
- DCAF6 (DDB1 and CUL4 associated factor 6)
- POLR2J (RNA polymerase II subunit J)
- CDIPT (CDP-diacylglycerol--inositol 3-phosphatidyltransferase)
- MMP7 (matrix metallopeptidase 7)
- GPR84 (G protein-coupled receptor 84)
- NOP10 (NOP10 ribonucleoprotein)
- RPL37A (ribosomal protein L37a)
- MMP3 (matrix metallopeptidase 3)
- FCER1G (Fc epsilon receptor Ig)
- COL22A1 (collagen type XXII alpha 1 chain)
- GPR34 (G protein-coupled receptor 34)
- ANXA2 (annexin A2)
- CTSA (cathepsin A)
- MT-ATP6 (mitochondrially encoded ATP synthase 6)
- TMBIM1 (transmembrane BAX inhibitor motif containing 1)
- RPL27A (ribosomal protein L27a)
- TALDO1 (transaldolase 1)
- NCF2 (neutrophil cytosolic factor 2)
- TPT1 (tumor protein, translationally-controlled 1)
- CYBA (cytochrome b-245 alpha chain)
- HSPA8 (heat shock protein family A (Hsp70) member 8)
- FTH1 (ferritin heavy chain 1)
- ACTB (actin beta)
- MMP12 (matrix metallopeptidase 12)
- MT-ND4 (mitochondrially encoded NADH dehydrogenase 4)
- HLA-B (major histocompatibility complex, class I, B)
- VSIG4 (V-set and immunoglobulin domain containing 4)
- NDUFA13 (NADH:ubiquinone oxidoreductase subunit A13)
- S100A8 (S100 calcium binding protein A8)
- TDO2 (tryptophan 2,3-dioxygenase)
- TYROBP (transmembrane immune signaling adaptor TYROBP)
- CD93 (CD93 molecule)
- BABAM1 (BRISC and BRCA1 A complex member 1)
- TOMM6 (translocase of outer mitochondrial membrane 6)
- FTL (ferritin light chain)
- NFE4 (nuclear factor, erythroid 4)
- PSMD4 (proteasome 26S subunit ubiquitin receptor, non-ATPase 4)
- GLA (galactosidase alpha)
- PRDX1 (peroxiredoxin 1)
- PLAUR (plasminogen activator, urokinase receptor)
- EEF1A1 (eukaryotic translation elongation factor 1 alpha 1)
- RPL13A (ribosomal protein L13a)
- IFI30 (IFI30 lysosomal thiol reductase)
- TIMMDC1 (translocase of inner mitochondrial membrane domain containing 1)
- TMA7 (translation machinery associated 7 homolog)
- MCEMP1 (mast cell expressed membrane protein 1)
- GLRX (glutaredoxin)
- BCAP31 (B cell receptor associated protein 31)
- GPX1 (glutathione peroxidase 1)
- ATP6V0B (ATPase H+ transporting V0 subunit b)
- RAB11A (RAB11A, member RAS oncogene family)
- OAZ1 (ornithine decarboxylase antizyme 1)
- PYCARD (PYD and CARD domain containing)
- MT-CO1 (mitochondrially encoded cytochrome c oxidase I)
- IL1B (interleukin 1 beta)
- RPS28 (ribosomal protein S28)
- MT-ND2 (mitochondrially encoded NADH dehydrogenase 2)
- TREM1 (triggering receptor expressed on myeloid cells 1)
- MRPS6 (mitochondrial ribosomal protein S6)
- ALOX5AP (arachidonate 5-lipoxygenase activating protein)
- NDUFB9 (NADH:ubiquinone oxidoreductase subunit B9)
- B2M (beta-2-microglobulin)
- CLEC2B (C-type lectin domain family 2 member B)
- RPL41 (ribosomal protein L41)
- MRPL34 (mitochondrial ribosomal protein L34)
- GAPDH (glyceraldehyde-3-phosphate dehydrogenase)
- CIAO2A (cytosolic iron-sulfur assembly component 2A)

Down-regulated or lower (458):
LACTB, PEA15, LYPLA1, UBE2A, HLA-A, LGALS3, KLF10, HSPA5, SUMO2, EMP1, PPIF, RPL36, HERPUD1, CHIT1, CHMP5, IRF7, MMADHC, CAPZA1, B3GNT2, PDIA6, SAMD9, GNG5, IRAK1, NBPF9, LBR,
PABPC4, SERPINE1, SCD, LDHA, EID1, RACK1, COX7B, MT1H, ITGA6, TMEM163, OAT, YTHDF3, DTX3L, H2BC12, STK26, COX7A2, BLOC1S2, JUND, ELOC, MGAT2, RPL35, HLA-E, CDKN1A, YWHAG, SLC17A5,
IFITM3, CSGALNACT2, FABP5, STK24, SEC61B, EIF2AK2, ARF4, EIF4A1, SEC61G, NSMAF, NBPF11, ACVR1, RPL8, PLEK, PRNP, ST20-AS1, AFG3L2, RPS27A, RPS9, NORAD, DUSP14, MIR1244-3, RPL5, DUT, LRIF1,
CYP51A1, ASS1, PDK1, STARD4, CXCL3, GPI, IL1RN, PPP1R15B, UBE2Q2, BTBD1, PLP2, NDUFA1, TAGLN2, SRSF2, PTMA, RPL24, TPD52L2, PSME2, GMFB, TRIM22, ASAH1, GARS1, NUDT19, CCR1, RRM2,
IER2, LINC00926, DAZAP2, RPL34, KLF6, SNRPB2, MIR22HG, MORF4L1, PCMT1, SCP2, RPL18AP3, PFN1, RGS1, CLDND1, ZFAND6, GOLT1B, TAP1, LY6E, IFIT2, EMP3, HNRNPA1, TLNRD1, PTX3, OSTC, DUSP5,
CSTA, PPP1R15A, NPTN, MSMO1, FAU, HK2, ARL8B, RGS13, TPI1, MOAP1, MIR155HG, NBPF14, WARS1, SUCNR1, EIF5, DYNLT1, YWHAQ, RPL27, IFITM1, YRDC, AP3S1, SAT1, HLA-J, MT-CO3, GBE1,
SLC1A4, TMEM135, DBI, SNHG16, H2AC19, LAMP2, SOD2, BRD2, NPM1, B4GALT5, PGRMC1, CHSY1, SERINC1, CD83, IFI16, NEAT1, TUBA1A, VBP1, UQCRFS1, MYL12A, NOTCH2, CYTOR, MCL1, ARL6IP5, NDRG1,
CXCL10, MMGT1, DUSP1, ACADM, FLNA, ANXA1, ISG15, ZFAND5, EIF4G2, PCNA, HEXB, SF3B6, ITGB2, RRAGC, SLC26A11, SHOC2, PRDX4, FCGR1BP, COX8A, BNIP3L, IFIT1, PLIN2, ARL6IP1, RTN4, PALM2AKAP2,
OASL, ATF4, SEPHS2, CMPK2, CKS2, IDH1, CKS1B, TDP2, LUZP6, MAT2A, TMED2, RSAD2, ATP5ME, IFI6, HNRNPK, RPS6, PLEKHO2, BZW1, SPCS1, HMGN2, SLBP, ANKRD28, CAPG, CDV3, SMAP1,
NFKBIA, PTP4A2, RPL36AL, SLC38A2, BIRC2, RPLP2, HLA-G, EIF3D, TOMM20, CD52, CD164, SRSF3, MIF, PTMAP5, MNDA, ATP5F1E, TNS3, BZW2, CCN3, ABRACL, CCNG1, RPL19, DEDD2, SELENOF, RPS25,
MT2A, RAC1, UXT, HSPA1B, SNHG1, RPL12, ACSL1, PCLAF, RPS14P3, CTNNB1, PARP12, PGK1, FCAR, SLC25A3, DUSP6, IFI35, RGS2, ACAT2, INSIG1, PSAT1, NCOA4, SMIM3, RAP1B, COX6C, UBE2S,
NFKBIZ, TMSB10, SNX9, SNHG6, PTGES3, RBM3, SELENOS, RPL3, RPS29, RPL26, ATF3, RPL11, PSMA1, IFITM2, MAPK6, RAB5A, S100P, FNIP2, RPL6, DEK, LASP1, RALA, BTG1, TXN, VWA5A,
OAS1, CCL5, HSP90AB1, EIF1, MOSPD1, MORF4, DENND5A, LITAF, CXCL11, CST7, NIBAN1, MT1X, NRAS, NACA4P, RYBP, RPS5, EFR3A, PIM1, YWHAZ, EEF1B2, DDX60, RPN1, SH3GLB1, TTC19, DDX3X,
MGAT1, KPNA2, PDCD10, TPSB2, NUCLEOLIN, DPM1, H2AC6, RPL13, HMGB2, ANXA2P2, TNFRSF21, STAT1, CPOX, SQLE, GTF2B, HMOX1, IER5, LAP3, RSRP1, CRNDE, GCLC, TMX1, SH3BGRL, MSN, EIF3H,
RPS2, RPL36A, AHRR, RSRC2, SHLD2, DNAJB9, ABHD17C, UGDH, HNRNPH1, PNPT1, GPR183, ATP5F1B, SERTAD1, LDHB, SRP9, ZNFX1, TPSAB1, RPS3A, CD99, IFIT3, PSMB8, RNF4, SMS, H3-3B, ZFAND2A,
C3, LOC100510649, PMAIP1, RBBP7, TAF7, SNRPB, MTHFD2, HLA-F, YME1L1, RPS8, SPPL2A, TXNRD1, H1-0, NBPF15, SFPQ, TNFSF13B, JUN, C16orf54, CORO1C, NAP1L1, EEF2, SP110, ABL2, CLIC4, SRXN1,
RPS13, LINC01003, UBE2E1, ZFAS1, MYD88, CAPNS1, NAA50, DDX39A, IL2RG, RSL24D1, DDX5, UBE2L6, PLSCR1, IQGAP1, SARAF, GNB1, ISG20, TMEM123, H2AZ1, RGCC, ATP6AP1, USP18, CD36, MTCH1, MX2,
HCST, ACTG1, CRY1, HIF1A, EBP, SGK1, HS3ST2, GPNMB, KLHL21, PKM, HNRNPC, SLC7A11, RPLP0P6, DPYSL2, S100A4, MT1HL1, SCAF8, PHLDA1, NBPF20, OSBPL8, VAT1, DEGS1, MAP1LC3B, TNFAIP3, AZIN1,
ENC1, ITM2B, MAFF, IDI1, MYADM, NCF4, YTHDF2, CLEC5A

Gene set: Curcumin CID 969516 human GSE10896 sample 3259
Study: GSE10896
